CRCGN016_MCF10A.WT.HP_24H:P16
Homo sapiens, Harmonizome dataset Carcinogenome Chemical Perturbation Carcinogenicity Signatures

n-nitrososarcosine 97.93 um perturbation at 24 h in MCF10A.WT.HP (Carcinogenome)

Set type: small molecule perturbation
Association: gene-small molecule perturbation associations by differential expression of gene following small molecule perturbation
Measurement: gene expression by L1000 assay

Increased expression (19):
- IDE (insulin degrading enzyme)
- AGR2 (anterior gradient 2, protein disulphide isomerase family member)
- EPHB2 (EPH receptor B2)
- PRKCH (protein kinase C eta)
- DHRS2 (dehydrogenase/reductase 2)
- DUSP11 (dual specificity phosphatase 11)
- KIF5C (kinesin family member 5C)
- IKBKE (inhibitor of nuclear factor kappa B kinase subunit epsilon)
- PXMP2 (peroxisomal membrane protein 2)
- PDLIM1 (PDZ and LIM domain 1)
- SRC (SRC proto-oncogene, non-receptor tyrosine kinase)
- ACAA1 (acetyl-CoA acyltransferase 1)
- CENPX (centromere protein X)
- GSTM2 (glutathione S-transferase mu 2)
- GIN1 (gypsy retrotransposon integrase 1)
- OLFML2B (olfactomedin like 2B)
- RPP38 (ribonuclease P/MRP subunit p38)
- CCDC92 (coiled-coil domain containing 92)
- ATP6V1B2 (ATPase H+ transporting V1 subunit B2)

Decreased expression (25):
- PSMB8 (proteasome 20S subunit beta 8)
- GDF15 (growth differentiation factor 15)
- MRPS2 (mitochondrial ribosomal protein S2)
- PCCB (propionyl-CoA carboxylase subunit beta)
- KRT14 (keratin 14)
- HLA-G (major histocompatibility complex, class I, G)
- HLA-B (major histocompatibility complex, class I, B)
- PSMB9 (proteasome 20S subunit beta 9)
- PAEP (progestagen associated endometrial protein)
- COG7 (component of oligomeric golgi complex 7)
- SQSTM1 (sequestosome 1)
- SGK1 (serum/glucocorticoid regulated kinase 1)
- HLA-A (major histocompatibility complex, class I, A)
- SEC16A (SEC16 homolog A, endoplasmic reticulum export factor)
- PPP1R26 (protein phosphatase 1 regulatory subunit 26)
- HLA-C (major histocompatibility complex, class I, C)
- HLA-F (major histocompatibility complex, class I, F)
- FPGS (folylpolyglutamate synthase)
- TOMM34 (translocase of outer mitochondrial membrane 34)
- LYPLA1 (lysophospholipase 1)
- SLCO4C1 (solute carrier organic anion transporter family member 4C1)
- CIAPIN1 (cytokine induced apoptosis inhibitor 1)
- MAGI1 (membrane associated guanylate kinase, WW and PDZ domain containing 1)
- TUFM (Tu translation elongation factor, mitochondrial)
- TNFRSF14 (TNF receptor superfamily member 14)
